LJP006 HT29 24H-MK-2206-3.33
Homo sapiens, Enrichr library LINCS L1000 Chem Pert

Set type: genes differentially expressed after treatment with a drug or compound
Resource: https://clue.io/

Up-regulated or higher (62):
ADGRF5, ALDH1A3, ALDOC, ANXA3, ATP9A, BST2, CCP110, CD47, CD55, CLEC2B, CMAHP, COL10A1, CXCL10, DAPK1, DKK2, DSP, DUSP5, DUSP6, DYNLT3, EDN1, EHD2, ERBB3, FLRT2, GABRE, GARRE1,
GLS, GNB5, GSTM3, HLA-E, HLA-G, IER3, IFITM3, ISG20, KLK10, KRT18, LGALS3BP, LHFPL6, LIMCH1, LINC00342, MAFF, MALL, MBNL2, MFAP5, MTCL1, MVP, MYO6, NAV3, PERP, PIEZO2, PLK2,
PLSCR4, PRSS23, PSMB8, SMAD3, SOX9, SPTLC2, STXBP1, THBS1, TM4SF1, TMC5, TSPAN4, TSPAN8

Down-regulated or lower (32):
ABCC5, ATG3, BID, CHST2, CPE, CSTA, CXCL5, FAM107A, GLUL, GPM6B, GTPBP8, ITK, KLRB1, LEF1, MAGEA3, MAL, NEBL, NTS, ORC1, PAK1IP1, POSTN, PPM1H, ROBO1, S100P, SATB2,
SERPINF1, SMAD1, TIAM1, TMEM158, TRBC1, VCAN, WNT5A
